Organism: Mus musculus
Source: Enrichr library RNA-Seq Disease Gene and Drug Signatures from GEO
Set type: genes differentially expressed between conditions of a GEO RNA-seq study
Resource: http://www.ncbi.nlm.nih.gov/geo/

Up-regulated or higher (497):
Abl1, Acin1, Acly, Actb, Actg1, Actn1, Add1, Adgra2, Adgrl1, Adgrl2, Aff3, Agrn, Ahnak, Akr1a1, Aldh1a2, Aldoa, Alx1, Alx4, Anapc5, Ankrd11, Anp32a, Anxa2, Ap2b1, Ap2m1, Apcdd1,
Arhgap28, Arhgdia, Arhgef17, Arhgef40, Arid1a, Atf5, Atn1, Atp2b4, Atp5f1a, Atp5f1b, Atxn2l, Atxn7l3, Atxn7l3b, Auts2, Bag6, Basp1, Baz1b, Bcl11b, Bcl9, Bcl9l, Bmp1, Brd2, Brd3, Brd4, Cachd1,
Cacna1g, Cacna1h, Calm3, Cand1, Cand2, Caprin1, Ccnd2, Ccnd3, Ccnl2, Cct5, Cd248, Cdh11, Cdk4, Cfl1, Chd3, Chd4, Cic, Clip3, Clstn1, Cnn3, Cntn2, Col18a1, Col26a1, Col3a1, Col4a1,
Col4a2, Crabp1, Csnk1a1, Csnk1d, Ctbp1, Ctdsp2, Ctnna1, Ctnnb1, Cul7, Cxcl12, Cxcl14, Daam2, Dab2ip, Dbn1, Dcaf7, Dchs1, Dctn1, Ddah2, Ddb1, Ddx17, Ddx39b, Ddx3y, Ddx5, Dhx9, Dlg5,
Dnmt1, Dnmt3a, Dpysl3, Dsp, Dtx3, Dusp7, Dync1h1, Ebf3, Ece1, Eef1a1, Eef2, Efnb1, Ehmt2, Eif2s3y, Eif3f, Eif3h, Eif4a1, Eif4b, Eif4g1, Eif4g2, Eif4g3, Eif4h, Eno1, Epb41, Epha4,
Ephb3, Ephb4, Erdr1x, Evl, Ewsr1, Fam168b, Fasn, Fat4, Fbln1, Fbn2, Fbxl19, Fgfr1, Fkbp4, Fkbp8, Flna, Flnc, Fn1, Frmd4a, Fscn1, Ftl1, Fubp1, Fus, Fzd2, G3bp1, Gap43,
Gapdh, Gas1, Gata2, Gdi1, Gja1, Gli1, Gm10275, Uba52rt, Gm12918, Gm15387, Gm15500, GM15662, Gm29216, Gm7536, Gm9843, Gnai2, Gnas, Gnb1, Gnb2, Gpc2, Grb10, Gtf2i, Gtf3c1, H1f0, H3f3a,
H3f3b, Hcfc1, Hdgf, Hjurp, Hmga1, Hmga2, Hmgb3, Hmgcs1, Hnrnpa0, Hnrnpa1, Hnrnpa2b1, Hnrnpab, Hnrnpc, Hnrnpdl, Hnrnpf, Hnrnph1, Hnrnpk, Hnrnpl, Hnrnpm, Hnrnpr, Hnrnpu, Hnrnpul1, Hp1bp3, Hsp90ab1, Hspa8,
Huwe1, Igf2bp1, Igfbp4, Igsf3, Igsf9, Il11ra1, Ilf3, Ipo9, Itm2c, Ivns1abp, Jpt1, Jup, Kctd15, Kdm4a, Kdm5b, Kdm5d, Kdm6b, Khdrbs1, Khsrp, Kif26b, Kmt2b, Kmt2d, Kpnb1, Krt5, Lars2,
Lasp1, Ldb1, Leng8, Lima1, Limch1, Limd2, Llgl1, Lmnb1, Loxl2, Lrp1, Macroh2a2, Maged1, Map1b, Map4k4, Mapk8ip3, Marcks, Marcksl1, Maz, Mdk, Megf6, Mex3a, Mfap2, Mfap4, Mid1, Midn,
Mknk2, Mllt1, Mn1, Mprip, Msi1, Msl1, Msx1, Mta2, Myh10, Myh9, Nasp, Ncapd2, Ncor2, Nedd4, Nefm, Nfatc4, Nisch, Nlgn2, Nono, Notch3, Nrp2, Numa1, Nynrin, Oaz1, Oga,
Ogt, Osr1, Osr2, Palm, Parp1, Pbx2, Pcbp1, Pcbp2, Pcbp4, Pcdh18, Pcdhgc3, Pdgfrb, Pebp1, Pfn1, Pgam1, Pgk1, Phc2, Gpi1, Pkm, Plcg1, Plekhg2, Plk2, Plppr3, Plxna1, Plxnb1,
Plxnb2, Polr2a, Polr2m, Ppia, Ppp1ca, Ppp1cc, Ppp2r1a, Ppp3ca, Prdx2, Prkar1a, Prmt1, Prpf19, Prpf8, Prr12, Prrc2a, Prrc2b, Prrc2c, Psip1, Ptbp1, Ptk7, Ptma, Ptms, Ptov1, Ptprd, Ptprf,
Ptprs, Pxdn, Rab11b, Rack1, Ralgds, Raly, Ran, Rarg, Rbbp4, Rbfox2, Rbm15b, Rbm39, Rbm5, Rcc2, Rnf10, Rnps1, Robo1, Rpl10a-ps1, Rpl13a, Rpl15-ps3, Rpl18, Rpl18a, Rpl19, Rpl23, Rpl23a,
Rpl28-ps1, Rpl29, Rpl3, Rpl32, Rpl34, Rpl37a, Rpl4, Rpl41, Rpl6, Rpl7, Rpl7a, Rpl8, Rpl9, Rplp0, Rps10, Rps13-ps2, Rps14, Rps15, Rps18, Rps19, Rps2, Rps23-ps1, Rps26, Rps3, Rps3a1,
Rps4x, Rps5, Rps6-ps4, Rps8, Rps9, Rpsa, Rsrp1, S1pr3, Safb, Samd14, Sbk1, Scaf1, Scd2, Selenow, Sema3f, Serpine2, Set, Sf1, Sf3b1, Sf3b2, Sf3b3, Sfpq, Six2, Ski, Slc22a17,
Slc2a1, Smarca4, Smarcc1, Smarcc2, Smarce1, Snrnp200, Snrnp70, Son, Sox11, Sox12, Sox4, Sptan1, Srebf2, Srrm1, Srrm2, Srrt, Srsf1, Srsf2, Srsf3, Srsf5, Srsf6, Ssbp3, Stmn1, Stmn2, Sulf1,
Sulf2, Sympk, Tardbp, Tbx2, Tbx3, Tcf3, Tcf7l1, Tead2, Tet3, Thrap3, Tkt, Tle2, Tle3, Tle5, Tln1, Tmem132a, Tmem164, Tmem26, Tmsb10, Tmsb4x, Tnrc18, Tpm1, Tpt1-ps3, Trim28, Trio,
Trp53bp1, Trps1, Trrap, Ttc3, Ttyh3, Tuba1a, Tuba1b, Tubb5, Tubb2b, Tubb3, U2af2, Uba1, Ubap2l, Ubb, Ubc, Ube2i, Ubr4, Ubtf, Ulk1, Upf1, Usp19, Usp22, Vars1, Vcan, Vcp,
Vegfa, Vim, Wdr6, Wdr82, Wdr86, Wiz, Wnt5a, Yap1, Ywhae, Ywhag, Ywhaz, Zc3h7b, Zfp207, Zfp362, Zfp36l1, Zfp512b, Zfp618, Zfp664, Zmiz1, Zfp740, Znrf1, Zswim8

Down-regulated or lower (498):
Gm4631, Acta2, Rdx, Tmed10, Clcn5, Slc30a4, Hdlbp, Cd200, Nfatc1, Rflna, Sorbs2, Capza2, Zic1, Ckap4, Trpm3, Prelp, Ccne2, Tmod2, Frzb, Psat1, B3gnt9, Golm2, Hmgb1, Dap, Pdia3,
Tgfa, Spp1, Chadl, Chst11, Matn1, Derl1, Tbrg1, Peg10, Gas2, Zfhx4, Cthrc1, Plagl1, Ppm1e, Hoxa2, Otog, Plce1, Plcd1, mt-Nd3, Zdbf2, mt-Nd2, Kazald1, Maged2, Fndc3b, Slc44a1, Tbx18,
Kdelr3, Pamr1, Mia, P3h1, Tm9sf3, Fmr1, Calr, Col11a2, Colec12, Hspa13, Mbnl1, Sec24d, Naa50, Meis2, Ca2, Zim1, Hbb-bs, Ccnd1, Ctsk, Ell2, Rrbp1, Sema3c, Cyp1b1, Matn3, Sox10,
Peg3, Col8a2, Eea1, Trpm7, Rpl22l1, Lman1, Epyc, Slc15a2, Tgm2, Copb2, D630003M21Rik, Trabd2b, Dcp2, Plod1, Cdkn1c, Chrdl1, Enpep, Ptgfr, Aif1l, Arpc1b, Tent5c, Pappa2, mt-Nd5, P4ha1, Tram1,
Calu, Antxr1, Mab21l2, Bmp5, Sox9, Srpra, Olfml3, Crtap, Itpripl2, Col2a1, Pik3r1, Fkbp10, Trpv4, Zic2, Adamts17, Txndc5, Csgalnact1, Hs6st2, Ehf, Col27a1, Chpt1, Barx1, Cytl1, Actc1, Tgfb3,
Lnpep, Hbb-y, Bbx, Azin1, Rcn3, Far1, Ssr2, Cercam, Olfml2a, Adamts12, Zbtb20, Aspn, mt-Cytb, Sp7, Gria3, Ntrk3, Col5a2, Dlx6, Adamts3, Clu, Arl5b, Canx, Atp13a3, Slc13a5, Itga10,
Susd5, Mecom, Sox6, Chsy1, Magel2, Fam111a, Pax9, Mef2c, Thbs2, Ppic, Pou3f4, Zbtb37, Adam12, Col9a2, Slc4a1, P4ha2, Col22a1, Tfdp1, Pgm5, Elovl6, Entpd1, Pkdcc, Rcn1, Ranbp2, Sdk2,
Larp4, Dlx5, Magt1, Fzd4, Postn, Kdelr2, Panx3, Nme2, Dek, Scube1, Pdia4, Gmfb, Ppib, Rps23, Col12a1, Dlk1, mt-Nd1, Ednra, Fgfr3, Ca3, Phex, Eya1, mt-Co2, Bpnt2, Fth1,
Rbbp7, Meox2, Timp2, Purb, Gxylt2, Cfh, Rtl3, Arrdc3, Cdh2, Has2, Msi2, Phospho1, Plod2, Smpd3, Fkbp9, Csrp2, Pdia6, Acta1, Cnmd, Igf1, Capn6, Edem3, Zfp704, Col24a1, Rpl36a,
Slc16a1, Hspd1, Oc90, Hba-a1, Gpc3, Pycr1, Selenos, Col9a1, Slc26a2, Ptn, Serinc3, Ube3a, Rps13, Fzd9, Amd1, Zfp1009, Gm5641, Egfr, Hook3, Rab11fip4, Itih5, Gale, Ttn, Atl3, Nfic,
Rasa3, Igfbp3, Gfpt2, Cd47, Sfrp2, S100b, Anxa6, Fam114a1, Foxc2, Sar1a, Timp3, Tcf7, Oat, Pabpc1, Mef2a, Alpl, Scai, Ssr3, Eeig2, mt-Nd6, Sec16b, Slc38a4, Papss2, Lrrc58, P4ha3,
Creb3l2, Gfpt1, Hand2, Rpl21, Stk26, Loxl4, Hmgb2, Mybpc1, Man1a2, Cpm, Adam23, Cd63, Prrx1, Nek7, Slc7a2, Ddost, Slc1a3, Hrc, Dlx1, mt-Nd4, mt-Atp8, Itgb1, Eif2s3x, Pofut2, Gsn,
Taok1, Tecta, Lox, Tram2, Eln, mt-Atp6, Zic4, Kdm5c, Zpld1, Shisa3, Gm10052, Mmp16, Kdm6a, Vasn, Hsp90b1, Slc30a7, Srm, Sec61a1, C77370, Slc30a5, Spats2l, Htra1, Lepr, Ifitm5, Lpp,
Col11a1, Shisa2, C1qtnf3, mt-Nd4l, Ssr1, Bgn, Slit2, Lrba, Arl4a, Pde3a, Myl1, Wfikkn2, Hspa5, Stard8, Tnfrsf19, Abi3bp, Fam149a, Slc8a3, Thsd4, Stt3a, Cdk6, Tmem263, Alcam, Plp2, Cgref1,
Sparc, Aebp1, Slc1a2, Aqp1, Fam20b, Copz2, Lamp2, Stag2, Meltf, Kctd12, Galnt1, Prss12, Rps6, Tsc22d1, Sel1l, Xbp1, Ptgr3, Pals2, Gm10177, Reep3, Myog, Mlec, Matn4, Olfm5, Lgi2,
Arf4, Tectb, P4hb, Otogl, Klhdc10, Fstl1, Sgms2, Emp1, Lpar4, Fibin, Col1a1, Gls, Klf2, Rab1a, Ghr, Hba-a2, Thbs4, Chodl, Surf4, Gm26992, Tshz1, Sdc4, Enpp2, Wwp2, Hapln1,
Nr5a2, Serp1, Rps12-ps3, Gsc, Atp1a2, Pcsk6, Col1a2, Sfrp1, Arsi, Nrk, Bicc1, Otor, Omd, Thbd, Hbb-bt, Creb3l1, Pitx1, Col23a1, Pde4dip, Mmp9, Antxr2, Cybrd1, Manf, Ugdh, Rps28,
Six1, Lgr5, Msrb3, mt-Co1, Pbx3, Kank1, Sacs, Tmed2, Aldh1a3, Mest, Col6a3, Xylt1, Kcnj2, Golph3, Myc, Col9a3, Ccn4, Acat1, Rpn2, Nfix, Rps24, Ogn, Oxct1, Tmed9, Niban1,
Gpc6, Acan, Sub1, Angptl1, Itm2a, Cspg4, Noct, Lrrc17, Nfia, Fkbp14, Ikbip, Tnn, 1700025G04Rik, Cpe, Setd7, Sec62, Cacna2d1, Ibsp, Mme, Gfra2, Sobp, mt-Co3, Ostc, Myadm, Meis1,
Tmem167, Alas2, Igf2, Pbdc1, Rpl27a, Tceal8, Dnajc3, Serpinh1, Jcad, Mgp, Negr1, Rhoj, Twsg1, Rgs5, Clec11a, Tent5a, Ddx3x, Smc4, P3h4, Pmp22, Gdf10, Rpl28, Col16a1

Set: TGFB3 Palatal shelves E14.5 knockout GSE45568
Study: GSE45568
